# ARL6IP6

Organism: Homo sapiens
Source: CM4AI KOLF21J CRISPRi Gene Perturbation Atlas, Harmonizome

Up-regulated genes (188):
TMEM217 TBX22 GOLGA8K DYTN SLC35D3 TTLL8 MMRN1 MEPE ANKRD22 C20orf202 S100Z PODN PCDHA6 TLR8 SIRAL2 GP1BB KCTD5 RNF183 GPRC5D SLAMF1 SERINC4 PNMA5 GGN BTBD16 LOC107986837
MEIG1 MEI4 OOSP1 INTS14 GABRA6 LPAR5 STAT3 OCSTAMP TLR1 NMNAT2 MLN RHCG NCR3 TLX2 SLC44A4 GSDMA CALML6 SST CALHM3 AGR2 PAG1 KLRF1 PROX2 ADRB3 RBM20
SERPINB8 TRPM1 GPRASP3 NPR3 CELF3 ZNF350 CD9 TBR1 SLC25A52 HGD CD300A GARIN5B OXCT2 CCN4 SMCO3 LCN1 TLR3 GRPEL1 DUOX2 CCDC83 SLC6A11 SERPINB5 H3C14 NR1I2 POU2AF1
ADH1A TCAP TMOD2 DISP2 ATP10A SRD5A2 REELD1 PUM3 CATSPERH ACOT13 CHRNG FOXG1 CRYGA CFB UGT1A8 RTL9 FLI1 PCDHGB4 PRB2 ESD PRR22 SH3TC1 SIM2 ZFP62 TBX1
GNB3 CD80 DUXB TNFSF15 NCALD ADGRE5 LRCOL1 SERPINC1 OR14A2 FREY1 PCK1 LRRC10B ODAPH ZNG1F DAO EPM2AIP1 FGD2 NSMCE3 SSTR4 HBA1 EBF2 MT1A OR6M1 ZMAT4 SMIM47
OTOL1 TICAM1 XCL1 NPAP1 KRT13 MSX2 DERPC BPIFB4 ELAVL4 CD5 OR4D10 FRK GYPB ACSBG2 HCK OC90 PRR23A DLL3 CDK4 S100A9 GNRHR ITGAM CRX LRIT3 ZNF558
GJA9 TRAF3IP3 PTGS2 KCNA6 FGF13 PHACTR3 AHSG STXBP6 MLC1 SAA2 DRD2 SMIM23 TWF2 OR2AT4 TMEM40 FEM1C HRG TDRD1 C9orf57 CCR9 BRCA1 FAM135B PENK ASIC4 SLC12A2
CPO P2RX7 OXT GDF6 OR52E4 ARHGAP15 GPATCH8 FRG2C TRPC5OS DEFB131A ARL11 TRIM7 CRYAA
